CPC006 A673 6H-niclosamide-10.0
Homo sapiens, Enrichr library LINCS L1000 Chem Pert

Set type: genes differentially expressed after treatment with a drug or compound
Resource: https://clue.io/

Up-regulated or higher (146):
- SLC30A10 (solute carrier family 30 member 10)
- ARHGAP35 (Rho GTPase activating protein 35)
- KLK8 (kallikrein related peptidase 8)
- CDC45 (cell division cycle 45)
- LAMA2 (laminin subunit alpha 2)
- ERC2 (ELKS/RAB6-interacting/CAST family member 2)
- SLC29A1 (solute carrier family 29 member 1 (Augustine blood group))
- CTBP2 (C-terminal binding protein 2)
- CHRDL1 (chordin like 1)
- ZNRF4 (zinc and ring finger 4)
- NOTCH1 (notch receptor 1)
- SSTR3 (somatostatin receptor 3)
- DSG2 (desmoglein 2)
- IGFBP1 (insulin like growth factor binding protein 1)
- AK2 (adenylate kinase 2)
- ZNF586 (zinc finger protein 586)
- RIMS2 (regulating synaptic membrane exocytosis 2)
- NQO2 (N-ribosyldihydronicotinamide:quinone dehydrogenase 2)
- ARID3B (AT-rich interaction domain 3B)
- ADAMTS7 (ADAM metallopeptidase with thrombospondin type 1 motif 7)
- C5 (complement C5)
- MPP3 (MAGUK p55 scaffold protein 3)
- DGCR11 (DiGeorge syndrome critical region gene 11)
- CYTH1 (cytohesin 1)
- IGHM (immunoglobulin heavy constant mu)
- PPFIBP2 (PPFIB scaffold protein 2)
- RNASEH2A (ribonuclease H2 subunit A)
- INHBE (inhibin subunit beta E)
- PLXNA1 (plexin A1)
- TMEM97 (transmembrane protein 97)
- PLXDC1 (plexin domain containing 1)
- ADCY2 (adenylate cyclase 2)
- GOLGA2 (golgin A2)
- SRC (SRC proto-oncogene, non-receptor tyrosine kinase)
- CAV2 (caveolin 2)
- EFCAB11 (EF-hand calcium binding domain 11)
- SRGN (serglycin)
- REEP5 (receptor accessory protein 5)
- SLC3A2 (solute carrier family 3 member 2)
- CDC40 (cell division cycle 40)
- CTF1 (cardiotrophin 1)
- BATF (basic leucine zipper ATF-like transcription factor)
- AQP1 (aquaporin 1 (Colton blood group))
- ADH5 (alcohol dehydrogenase 5 (class III), chi polypeptide)
- MNAT1 (MNAT1 component of CDK activating kinase)
- PPP2R5D (protein phosphatase 2 regulatory subunit B'delta)
- MAP2K2 (mitogen-activated protein kinase kinase 2)
- CTRL (chymotrypsin like)
- CCR9 (C-C motif chemokine receptor 9)
- PLXND1 (plexin D1)
- CCL25 (C-C motif chemokine ligand 25)
- POLR1HASP (POLR1H antisense, pseudogene)
- NPTN (neuroplastin)
- ABI2 (abl interactor 2)
- SLC22A1 (solute carrier family 22 member 1)
- ACOT9 (acyl-CoA thioesterase 9)
- INF2 (inverted formin 2)
- CBFA2T2 (CBFA2/RUNX1 partner transcriptional co-repressor 2)
- C11orf71 (chromosome 11 open reading frame 71)
- REX1BD (required for excision 1-B domain containing)
- CPNE3 (copine 3)
- ARHGAP19 (Rho GTPase activating protein 19)
- CREBBP (CREB binding lysine acetyltransferase)
- CARMIL1 (capping protein regulator and myosin 1 linker 1)
- RFPL2 (ret finger protein like 2)
- SPPL2B (signal peptide peptidase like 2B)
- ITPR1 (inositol 1,4,5-trisphosphate receptor type 1)
- MTMR7 (myotubularin related protein 7)
- HOMER2 (homer scaffold protein 2)
- NAXD (NAD(P)HX dehydratase)
- ALPG (alkaline phosphatase, germ cell)
- CD4 (CD4 molecule)
- CAPN10 (calpain 10)
- ATG12 (autophagy related 12)
- CD44 (CD44 molecule (IN blood group))
- ZPBP (zona pellucida binding protein)
- EPOR (erythropoietin receptor)
- H4C4 (H4 clustered histone 4)
- DDX31 (DEAD-box helicase 31)
- MVB12B (multivesicular body subunit 12B)
- PLP1 (proteolipid protein 1)
- COPZ2 (coat protein complex I subunit zeta 2)
- REG1CP (regenerating family member 1 gamma, pseudogene)
- BCR (BCR activator of RhoGEF and GTPase)
- GYS1 (glycogen synthase 1)
- JPT2 (Jupiter microtubule associated homolog 2)
- NCR3 (natural cytotoxicity triggering receptor 3)
- ARHGAP33 (Rho GTPase activating protein 33)
- ZP2 (zona pellucida glycoprotein 2)
- LAP3 (leucine aminopeptidase 3)
- MT1G (metallothionein 1G)
- ACO2 (aconitase 2)
- NBR1 (NBR1 autophagy cargo receptor)
- ATP2C1 (ATPase secretory pathway Ca2+ transporting 1)
- CASP1 (caspase 1)
- KLF3-AS1 (KLF3 antisense RNA 1)
- EN1 (engrailed homeobox 1)
- ATP6V0C (ATPase H+ transporting V0 subunit c)
- EPAS1 (endothelial PAS domain protein 1)
- RFX1 (regulatory factor X1)
- PLXNB1 (plexin B1)
- KRT31 (keratin 31)
- AGL (amylo-alpha-1,6-glucosidase and 4-alpha-glucanotransferase)
- DNAH9 (dynein axonemal heavy chain 9)
- FAS (Fas cell surface death receptor)
- UTP14A (UTP14A small subunit processome component)
- INO80B (INO80 complex subunit B)
- CEP76 (centrosomal protein 76)
- SORBS3 (sorbin and SH3 domain containing 3)
- ZWINT (ZW10 interacting kinetochore protein)
- SPINK2 (serine peptidase inhibitor Kazal type 2)
- CPD (carboxypeptidase D)
- SLC35E2A (solute carrier family 35 member E2A (pseudogene))
- AMDHD2 (amidohydrolase domain containing 2)
- COCH (cochlin)
- HNF4G (hepatocyte nuclear factor 4 gamma)
- GDI2 (GDP dissociation inhibitor 2)
- GCLC (glutamate-cysteine ligase catalytic subunit)
- CACYBP (calcyclin binding protein)
- CHD8 (chromodomain helicase DNA binding protein 8)
- PLS3 (plastin 3)
- SOD2 (superoxide dismutase 2)
- FBXL12 (F-box and leucine rich repeat protein 12)
- IL6ST (interleukin 6 cytokine family signal transducer)
- CCND1 (cyclin D1)
- HSPH1 (heat shock protein family H (Hsp110) member 1)
- CMPK1 (cytidine/uridine monophosphate kinase 1)
- DOCK9 (dedicator of cytokinesis 9)
- DUSP5 (dual specificity phosphatase 5)
- GZMK (granzyme K)
- RPL18 (ribosomal protein L18)
- SRPK3 (SRSF protein kinase 3)
- ZNF839 (zinc finger protein 839)
- SQLE (squalene epoxidase)
- BCLAF1 (BCL2 associated transcription factor 1)
- COQ8A (coenzyme Q8A)
- NPR1 (natriuretic peptide receptor 1)
- PRPF18 (pre-mRNA processing factor 18)
- CHRD (chordin)
- CALU (calumenin)
- AAK1 (AP2 associated kinase 1)
- UBQLN2 (ubiquilin 2)
- CD3G (CD3 gamma subunit of T-cell receptor complex)
- BBX (BBX high mobility group box domain containing)
- PLSCR2 (phospholipid scramblase 2)
- EPHA3 (EPH receptor A3)

Down-regulated or lower (28):
- FLJ11292
- DAXX (death domain associated protein)
- LRP10 (LDL receptor related protein 10)
- HPCAL4 (hippocalcin like 4)
- AFM (afamin)
- ERBIN (erbb2 interacting protein)
- HCN2 (hyperpolarization activated cyclic nucleotide gated potassium and sodium channel 2)
- FAM111A (FAM111 trypsin like peptidase A)
- CIB2 (calcium and integrin binding family member 2)
- AP3S2 (adaptor related protein complex 3 subunit sigma 2)
- DPYD (dihydropyrimidine dehydrogenase)
- FKBP14 (FKBP prolyl isomerase 14)
- DMP1 (dentin matrix acidic phosphoprotein 1)
- CCDC25 (coiled-coil domain containing 25)
- ZNF83 (zinc finger protein 83)
- ABHD2 (abhydrolase domain containing 2, acylglycerol lipase)
- SUZ12 (SUZ12 polycomb repressive complex 2 subunit)
- NOX1 (NADPH oxidase 1)
- SESN1 (sestrin 1)
- ADRB3 (adrenoceptor beta 3)
- GLUL (glutamate-ammonia ligase)
- PRUNE1 (prune exopolyphosphatase 1)
- ZNF821 (zinc finger protein 821)
- RHOA (ras homolog family member A)
- HS3ST1 (heparan sulfate-glucosamine 3-sulfotransferase 1)
- ZMYM2 (zinc finger MYM-type containing 2)
- ACO2 (aconitase 2)
- CLEC7A (C-type lectin domain containing 7A)
